# vigabatrin

Organism: Homo sapiens
Source: Harmonizome dataset LINCS L1000 CMAP Chemical Perturbation Consensus Signatures
Set type: small molecule perturbation
Association: gene-small molecule associations by differential expression of gene following small molecule perturbation
Measurement: gene expression by L1000 assay

Increased expression (4):
RPS4Y1, MALT1, HMG20B, ENTPD7

Decreased expression (8):
XIC, APPBP2, VPS28, TRAPPC3, DNAJA3, GSTZ1, GLO1, CHRNA1
